Gene list: BRD-K44994529
Species: Homo sapiens
Database: Harmonizome dataset LINCS L1000 CMAP Chemical Perturbation Consensus Signatures
Set type: small molecule perturbation
Association: gene-small molecule associations by differential expression of gene following small molecule perturbation
Measurement: gene expression by L1000 assay

Increased expression (199):
RAP1GAP RPS6KA1 CST6 HAGH CITED1 CCL2 APOE TIMP2 NAGA SDHAP1 CLN8 IFI6 GSTT1 ZDHHC14 CD72 MICALL2 LGALS9 DAB2 MAP4K1 PCK1 HLA-C CAMK1 HOXA5 HLA-F SDHA
SLC6A8 SPSB1 FBLN5 FYN CFI COPG1 ACSF2 PPARD CLSTN3 IL1RAP IP6K2 BLCAP CTR9 ZNF264 TAX1BP1 CPE MX1 SDF2 CIDEA OSR2 CDS1 PLEKHB2 PLA2G4C GPR137B SDC3
PINK1 SKAP2 RAB40B DHTKD1 MAPK3 SEMA6D CAND2 ABHD6 RAB4B CNPPD1 CLEC10A LYVE1 ACTR1A PLA2G15 WIPI2 IRF7 RASSF1 ELMO2 TMBIM6 NOSIP BCAP31 HDAC1 HLA-B SERINC3 TMT1A
PTPRH CDK5 GSDMB ACO2 ATP5IF1 CXCL14 ADAMTS9 SERPINA5 CHST5 PIK3C2B IL2RG SNTB2 CRAT VASH2 TMEM51 H2AC25 MAOB PPP2R5A ANAPC5 WDTC1 LCMT1 TRIM38 TUBA1A APMAP ABCA8
CSF1R ATP6AP2 MGP SLC25A20 CCND3 HSD17B2 ALDH9A1 CSRP2 PTPN1 CTNS TM7SF2 A2M PHYH RCAN1 DEGS1 IFI27 ARHGEF3 ATP6AP1 HLA-G STARD3 PDCD6 BCL7A LMBR1L RETREG1 CPM
STXBP1 RHOC PLEKHA1 GNAL PAPSS2 USP36 MARK4 GNAI2 SMARCD2 MAGT1 MAP3K3 SERPINA3 SH3BGRL3 SRPX PTPN6 ECM1 HECTD3 PLA2G2A C1orf115 MYO6 PTPRE ECH1 TST IL17RB NDRG4
RNF125 CS NDUFB11 CTSA CDHR2 OCEL1 DCSTAMP VWA5A SIRT2 SMPD1 ATG9A TPST1 PDPN IFT20 RNASE1 MTUS1 SEMA4D BNIP3L CD81 HMCES FOXO4 PEG10 ECHS1 NARF PIGT
ZDHHC3 ASAH1 CLDND1 MMP10 KCTD13 GABARAPL2 CEP112 YIPF3 KIAA0040 RAB11A SUOX CHUK FRMD4A ATP6V0E2 TRIM62 EIF2AK2 CALCOCO2 RNASET2 SPARC BSDC1 TKTL1 FMO1 ASAP3 ACOT7

Decreased expression (226):
ZNF692, PDS5B, ZNF202, APOBEC3A, INTS3, ZNF804A, ZZZ3, CYB561, KCNK5, VRK2, MYC, IBTK, AVEN, TUBGCP3, POLI, TREM1, TOE1, MGAM, KAT6B, IL4R, FPR2, CCT4, SLC7A11, MLH3, RRS1,
C9orf40, FANCL, ZNF141, GFI1B, PATZ1, THUMPD2, ANAPC13, ERBB4, FAM216A, MGAT2, PRELID3A, FUT8, BID, RREB1, KRT6A, MAPK6, CYREN, HMG20A, RPA4, JADE2, THNSL1, NEDD4, BAG2, FFAR2, ZNHIT6,
ICE2, CRH, DUS4L, ENTR1, EIF3J, TTC27, TCEA1, ADSS2, NSD2, STRN3, PRR7, MYO10, NSMAF, WDR74, MS4A2, MLLT10, ZNF33B, RFX7, LRRC8D, ZNF512B, ZNF280D, CADM1, IL26, DAZAP1, TCERG1,
RAD50, SIRPB1, EXOSC8, SMAD6, MICALL1, MCM3AP-AS1, SNUPN, SRRM1, TCF7L2, KCMF1, MARCKS, BASP1, TNS3, IRAK3, JRKL, LAMC1, SVIL, WDHD1, DVL1, HES1, SPRR3, CRLF2, DLEU1, HTN3, VPS54,
GABRA5, FADD, PAFAH1B1, TTC4, USP3, RDX, DGKI, IDO1, QTRT1, SRBD1, LRFN4, PUS7L, SPRR1B, IL12B, ZC3H7A, EMSY, GRWD1, SRSF7, ABCC10, NARS2, MTHFS, PUM2, DET1, SPDL1, PADI4,
PUM3, KCTD15, TGIF1, FOLR1, TSR1, MUS81, IRAK1, RSL1D1, KRT37, ABCE1, CFL1, MORF4L1, DCAF17, PALB2, FBXL4, OXSR1, IREB2, SINHCAF, SLC22A3, MYO5C, SERBP1, MAN1A2, MRPS27, RFPL2, NSA2,
ZNF236, PRC1, PAXIP1, CHRM3, SMAD4, SMR3B, IL21, AP4S1, OBI1, SMR3A, ZNF239, MRPL11, USP25, TMEM258, EREG, CPSF7, CAPN1, MLLT11, ATP11B, MCFD2, ORC2, P2RY10, PCID2, RPL39L, CEBPB,
TRMT13, BTBD2, P2RY2, IPO5, KPNB1, MED20, CCND1, BICRAL, SARS2, DSG2, KCNA3, TMCO6, ADGRE3, LARP1, NOTCH3, GIN1, ZBTB22, UGGT2, MLH1, DCTD, NEUROD6, DNAAF2, TLK1, COA7, MOK,
EEF1E1, PFAS, KEAP1, ZC3H4, PPCDC, MUC7, ANXA3, KRT6B, TSPYL5, SET, COX10, CUL4A, MYO19, NOL11, MTA1, PRR16, SMAD7, TFDP1, SYNJ2, NEMF, CCL18, EBAG9, CASD1, KRTAP1-1, H2AZ2,
TOGARAM1
